LY2584702
Homo sapiens, Enrichr library Proteomics Drug Atlas 2023

Set type: proteins whose abundance changes after treatment with a compound
Resource: https://www.nature.com/articles/s41587-022-01539-0

Up-regulated or higher (146):
ABLIM3 ACVR1B AMDHD2 ANTKMT ANXA1 AP5S1 APOE ARSK ASIC1 BARD1 BHLHA15 BRD8 BTBD3 C7 CASZ1 CBLC CEMIP CETN3 CHKB CKS2 CLTB COMMD8 COMMD9 COMTD1 COX5A
CYBA DDTL DEPDC7 DMAC2L DNAH5 DNAL4 DPF1 DPY30 EIF4EBP1 ENTPD2 ERH ERMARD EXD2 F10 FAM193B FANCC FASTK FBXL6 FKBP8 FXN GALNT5 GALNT6 GID8 GLRX5 GREB1
HBA1 HINT2 HMCN1 IFI30 IL27RA IMMP2L JRK KBTBD4 KCTD12 KDELR3 KIAA0825 KIF3B KLHL36 LAMB2 LMX1B LRFN1 LRP11 MACC1 MAP3K2 MED22 MIF MITD1 MNX1 MOSPD3 MRFAP1
MRPL12 MSLN MUTYH NDRG2 NDUFAB1 NR1D2 NR4A1 NR4A2 NRBP2 NTAN1 OSGEPL1 PDCD4 PES1 PHYH PIGO PKD2 PLIN2 PPCDC PREX1 PRRX2 PTPN21 RBL2 RCBTB1 RETREG2 RNF130
RNF170 RPS13 RTEL1 SASH1 SCNN1A SEL1L3 SERPINC1 SGCB SGSH SHFL SIVA1 SLC12A9 SLC1A1 SLC25A39 SMO SOX4 SPHK2 SPNS1 SPRED2 SRD5A3 SRR SS18 STARD3 SYNE4 TACSTD2
TIMM8A TIMM8B TLE2 TLE5 TMEM63C TMOD2 TMUB1 TPK1 TRPM7 TRPT1 TTC17 UBE2G2 UQCRFS1 WHR1 XTBD1 YAF2 ZC3H12A ZMAT3 ZNF236 ZNF746 ZNF814

Down-regulated or lower (144):
AAGAB, ABCC5, ABHD4, ADCY10, ALKBH5, AMPD1, ARHGAP45, ARHGEF19, ARHGEF35, ASNS, ATG4C, BAG3, BAIAP2L1, BCL10, BLMH, BLOC1S3, BPTF, CA8, CADPS2, CALCOCO2, CAPZB, CBY1, CCDC50, CD47, CD55,
CD82, CDC34, CDKN1B, CEP104, CFAP36, CHAC1, CHCHD4, CMIP, CNTRL, CPA4, CPNE5, CRABP2, DAPK3, DCBLD1, DDX60L, DLG3, DNAH12, DNAH6, DNAJB5, DNM1L, DXO, DZIP3, EHD2, EIF1AD, F3,
FAM107B, FBXL17, FBXL3, FICD, FKBP14, FSTL3, FTH1, FUBP1, GPX4, GRB2, GSE1, HEMK2, HFE, HNRNPR, IFRD1, IGBP1, ITGA7, ITGB8, JMJD4, KIAA0930, KLHL18, KMT2B, LDLR, LMOD1, LRP1,
MED30, MLPH, MOB1B, MRAS, MYBPC1, MYH2, NAV3, NCK1, NDFIP2, NRP1, NUDT15, OLFML3, OTUD5, PCDH1, PEX5, PFKFB1, PIN4, PIP, PIP5K1C, PLAUR, PLEKHA6, PPP1R2, PPP1R2B, PRKCQ, PTPN14,
PTTG1IP, RASA3, RCN1, RNF126, RNF7, RPS6KB1, RTL8C, SEC14L1, SELENOK, SERPINE1, SESN2, SHC4, SLC35F2, SLC38A2, SLC6A9, SLC7A11, SMOX, SPAG5, STC2, SYTL3, TANK, TBC1D32, TEC, TGDS, TICAM1,
TINAGL1, TMEM59, TMOD1, TRAK2, TSPAN5, TUBAL3, TYW2, UBAC1, UFC1, ULBP1, UNC13C, UVRAG, VDR, VIM, WBP2, ZFP36L1, ZG16B, ZRANB1, ZUP1
